Set: LJP008 HT29 24H-CGK-733-10
Species: Homo sapiens
Database: Enrichr library LINCS L1000 Chem Pert
Set type: genes differentially expressed after treatment with a drug or compound
Resource: https://clue.io/

Up-regulated or higher (77):
KDELR3, ETV5, ASAP2, RABAC1, CLIC4, ENC1, ITGA6, GRB10, PDE1A, S100A11, MBTPS1, CTSL, AOC1, IDS, CRISP3, CEBPA, DUSP5, MFAP5, PHGDH, SH3YL1, RRAGD, ZMAT3, PROM1, CCN1, DNAJB9,
FKBP14, IFRD1, DDIT3, HMOX1, GARS1, FKBP11, YARS1, RAP1GAP, DNAJB2, TNPO1, ABCB6, CAPG, SLC2A3, GPX3, DDIT4, XBP1, CEBPG, EIF4EBP1, SLC39A14, ASNS, LMO4, S100P, CD55, SLC7A11, HSPA5,
NQO1, SQSTM1, CDKN1A, FOLR1, GLRX, SSR4, ALDH2, SDC2, CCPG1, TESC, IDH1, ATP6V0E1, GFPT1, HSD17B11, PTCH1, KLF4, P4HB, ANXA3, ADM, SAT1, MVP, HSP90B1, HERPUD1, TM4SF1, HLA-E,
NMRK1, GDF15

Down-regulated or lower (60):
- USP22 (ubiquitin specific peptidase 22)
- BIRC5 (baculoviral IAP repeat containing 5)
- UGT2B17 (UDP glucuronosyltransferase family 2 member B17)
- KIF20A (kinesin family member 20A)
- COL1A2 (collagen type I alpha 2 chain)
- TFPI2 (tissue factor pathway inhibitor 2)
- LMNB1 (lamin B1)
- CCNA2 (cyclin A2)
- PLN (phospholamban)
- NUP85 (nucleoporin 85)
- YKT6 (YKT6 vesicular SNARE protein)
- FKBP5 (FKBP prolyl isomerase 5)
- FMO3 (flavin containing dimethylaniline monoxygenase 3)
- ENAH (ENAH actin regulator)
- NR2F2 (nuclear receptor subfamily 2 group F member 2)
- UBE2C (ubiquitin conjugating enzyme E2 C)
- SYNCRIP (synaptotagmin binding cytoplasmic RNA interacting protein)
- CAV1 (caveolin 1)
- MAGEA3 (MAGE family member A3)
- DPYSL3 (dihydropyrimidinase like 3)
- COL3A1 (collagen type III alpha 1 chain)
- HSPB1 (heat shock protein family B (small) member 1)
- EMP1 (epithelial membrane protein 1)
- NMU (neuromedin U)
- AGT (angiotensinogen)
- NAT1 (N-acetyltransferase 1)
- CDK1 (cyclin dependent kinase 1)
- GATM (glycine amidinotransferase)
- FCER1A (Fc epsilon receptor Ia)
- CA2 (carbonic anhydrase 2)
- PRKCB (protein kinase C beta)
- MAGEA12 (MAGE family member A12)
- TNNT1 (troponin T1, slow skeletal type)
- NPY1R (neuropeptide Y receptor Y1)
- WT1 (WT1 transcription factor)
- GLUL (glutamate-ammonia ligase)
- TAGLN (transgelin)
- SRD5A1 (steroid 5 alpha-reductase 1)
- CX3CR1 (C-X3-C motif chemokine receptor 1)
- GJA1 (gap junction protein alpha 1)
- HMGB2 (high mobility group box 2)
- PLK1 (polo like kinase 1)
- STMN1 (stathmin 1)
- ZBTB16 (zinc finger and BTB domain containing 16)
- OIP5 (Opa interacting protein 5)
- PXMP2 (peroxisomal membrane protein 2)
- TUBA3D (tubulin alpha 3d)
- CHEK2 (checkpoint kinase 2)
- HAT1 (histone acetyltransferase 1)
- AP2B1 (adaptor related protein complex 2 subunit beta 1)
- LDB3 (LIM domain binding 3)
- ALDOA (aldolase, fructose-bisphosphate A)
- RFC3 (replication factor C subunit 3)
- TOP2A (DNA topoisomerase II alpha)
- SEMA3C (semaphorin 3C)
- SPARC (secreted protein acidic and cysteine rich)
- ZW10 (zw10 kinetochore protein)
- RBP1 (retinol binding protein 1)
- MAGEA6 (MAGE family member A6)
- HPGD (15-hydroxyprostaglandin dehydrogenase)
